CPC019 PC3 6H-BRD-K59563627-10.0
Homo sapiens, Enrichr library LINCS L1000 Chem Pert

Set type: genes differentially expressed after treatment with a drug or compound
Resource: https://clue.io/

Up-regulated or higher (17):
- ARIH1 (ariadne RBR E3 ubiquitin protein ligase 1)
- BTF3P11 (basic transcription factor 3 pseudogene 11)
- COPS8 (COP9 signalosome subunit 8)
- ILF2 (interleukin enhancer binding factor 2)
- H2BC8 (H2B clustered histone 8)
- IL22RA1 (interleukin 22 receptor subunit alpha 1)
- ADH5 (alcohol dehydrogenase 5 (class III), chi polypeptide)
- IL16 (interleukin 16)
- ADRA1A (adrenoceptor alpha 1A)
- APBA1 (amyloid beta precursor protein binding family A member 1)
- IGF2R (insulin like growth factor 2 receptor)
- VPS26C (VPS26 endosomal protein sorting factor C)
- FAM234B (family with sequence similarity 234 member B)
- LRPAP1 (LDL receptor related protein associated protein 1)
- LOX (lysyl oxidase)
- NEU2 (neuraminidase 2)
- FERMT2 (FERM domain containing kindlin 2)

Down-regulated or lower (9):
DDX19A, NPAS2, GNPDA1, ITGA8, ZXDB, DRAP1, ALMS1, HBS1L, CDHR1
